Gene list: CPC004 A375 6H-epirubicin hydrochloride-10.0
Species: Homo sapiens
Database: Enrichr library LINCS L1000 Chem Pert
Set type: genes differentially expressed after treatment with a drug or compound
Resource: https://clue.io/

Up-regulated or higher (82):
- ABR (ABR activator of RhoGEF and GTPase)
- ADCK2 (aarF domain containing kinase 2)
- AGO2 (argonaute RISC catalytic component 2)
- ANK1 (ankyrin 1)
- APOBEC3A (apolipoprotein B mRNA editing enzyme catalytic subunit 3A)
- ARSD (arylsulfatase D)
- ATP5MJ (ATP synthase membrane subunit j)
- ATXN2L (ataxin 2 like)
- AVEN (apoptosis and caspase activation inhibitor)
- BAX (BCL2 associated X, apoptosis regulator)
- C2CD2L (C2CD2 like)
- CALCRL (calcitonin receptor like receptor)
- CAPN9 (calpain 9)
- CCND2 (cyclin D2)
- CEND1 (cell cycle exit and neuronal differentiation 1)
- CIB2 (calcium and integrin binding family member 2)
- CNOT1 (CCR4-NOT transcription complex subunit 1)
- CNOT3 (CCR4-NOT transcription complex subunit 3)
- CNOT8 (CCR4-NOT transcription complex subunit 8)
- CNPPD1 (cyclin Pas1/PHO80 domain containing 1)
- COCH (cochlin)
- COPZ1 (coat protein complex I subunit zeta 1)
- COX7C (cytochrome c oxidase subunit 7C)
- CYP1A2 (cytochrome P450 family 1 subfamily A member 2)
- CYP51A1 (cytochrome P450 family 51 subfamily A member 1)
- DCAF11 (DDB1 and CUL4 associated factor 11)
- DECR2 (2,4-dienoyl-CoA reductase 2)
- DNASE2 (deoxyribonuclease 2, lysosomal)
- DRD1 (dopamine receptor D1)
- EHBP1 (EH domain binding protein 1)
- EPS15 (epidermal growth factor receptor pathway substrate 15)
- ERBIN (erbb2 interacting protein)
- ERG (ETS transcription factor ERG)
- ETF1 (eukaryotic translation termination factor 1)
- FLT1 (fms related receptor tyrosine kinase 1)
- FUBP1 (far upstream element binding protein 1)
- GTF2E2 (general transcription factor IIE subunit 2)
- HSPG2 (heparan sulfate proteoglycan 2)
- HUNK (hormonally up-regulated Neu-associated kinase)
- HUS1 (HUS1 checkpoint clamp component)
- IDH3A (isocitrate dehydrogenase (NAD(+)) 3 catalytic subunit alpha)
- IDUA (alpha-L-iduronidase)
- IER3IP1 (immediate early response 3 interacting protein 1)
- IFI44L (interferon induced protein 44 like)
- IFNGR1 (interferon gamma receptor 1)
- IGFALS (insulin like growth factor binding protein acid labile subunit)
- IL16 (interleukin 16)
- IL27RA (interleukin 27 receptor subunit alpha)
- ITPR1 (inositol 1,4,5-trisphosphate receptor type 1)
- KCNQ2 (potassium voltage-gated channel subfamily Q member 2)
- KIR3DL1 (killer cell immunoglobulin like receptor, three Ig domains and long cytoplasmic tail 1)
- LAMC3 (laminin subunit gamma 3)
- LEPR (leptin receptor)
- LOX (lysyl oxidase)
- MARF1 (meiosis regulator and mRNA stability factor 1)
- MFNG (MFNG O-fucosylpeptide 3-beta-N-acetylglucosaminyltransferase)
- MRM1 (mitochondrial rRNA methyltransferase 1)
- NOP14-AS1 (NOP14 antisense RNA 1)
- NOX1 (NADPH oxidase 1)
- NOX4 (NADPH oxidase 4)
- NPAS2 (neuronal PAS domain protein 2)
- NPHS2 (NPHS2 stomatin family member, podocin)
- NR0B2 (nuclear receptor subfamily 0 group B member 2)
- NR3C1 (nuclear receptor subfamily 3 group C member 1)
- NR3C2 (nuclear receptor subfamily 3 group C member 2)
- NR4A3 (nuclear receptor subfamily 4 group A member 3)
- OLFML2B (olfactomedin like 2B)
- P2RY14 (purinergic receptor P2Y14)
- PRDX3 (peroxiredoxin 3)
- PTMA (prothymosin alpha)
- RBCK1 (RANBP2-type and C3HC4-type zinc finger containing 1)
- RETREG2 (reticulophagy regulator family member 2)
- RIPOR1 (RHO family interacting cell polarization regulator 1)
- RPA1 (replication protein A1)
- RRN3 (RNA polymerase I transcription factor RRN3)
- SPICE1 (spindle and centriole associated protein 1)
- SYTL2 (synaptotagmin like 2)
- TBC1D1 (TBC1 domain family member 1)
- TM4SF1 (transmembrane 4 L six family member 1)
- WASHC3 (WASH complex subunit 3)
- WASHC4 (WASH complex subunit 4)
- ZNF329 (zinc finger protein 329)

Down-regulated or lower (86):
BHLHE40, LPGAT1, KLHL21, LAGE3, MAPKAPK2, MELK, AKT3, HFE, HS3ST1, HSPH1, CEACAM5, HTATSF1, ARHGAP35, DIAPH1, TCERG1, ACAA1, DBI, ATP2C1, ARIH2, MAP2K5, AMDHD2, AGK, ACVRL1, GYS1, ARSL,
CTSD, BHMT, CALU, GAS2, CCR9, SLC52A1, OSGIN1, HROB, CIB2, FFAR3, DOC2B, CXCL13, CARMIL1, SESN1, CYLD, FLOT1, DDX3X, ASB1, DDX4, ZNF586, LIPA, HOXD10, DHRS2, JADE2, IGF2R,
JMJD6, EML3, RAB3GAP1, AP1M2, ADH5, DYNC2LI1, CYP27B1, EGFR, HDGFL3, WDR26, PUM2, CASP3, IL4R, STAT5B, IGHM, FASTKD5, ARHGAP25, ANGPTL2, FAM149B1, PSPH, HCN2, ELF5, COL8A1, RPN1, NNT,
HSP90AB1, DMAC2L, AMACR, COPS7A, HEG1, SFN, SH3BP5, PAXBP1, USP6NL, GNPDA1, PTPN1
